# SB-202190-6882

Organism: Homo sapiens
Source: Harmonizome dataset CMAP Signatures of Differentially Expressed Genes for Small Molecules
Set type: small molecule perturbation
Association: gene-small molecule associations by differential expression of gene following small molecule perturbation
Measurement: gene expression by microarray

Increased expression (99):
- TRIM16 (tripartite motif containing 16)
- PLEKHB2 (pleckstrin homology domain containing B2)
- RIOK3 (RIO kinase 3)
- PDAP1 (PDGFA associated protein 1)
- BCL2L11 (BCL2 like 11)
- CNR2 (cannabinoid receptor 2)
- RDH11 (retinol dehydrogenase 11)
- LRP3 (LDL receptor related protein 3)
- ZNF665 (zinc finger protein 665)
- BAX (BCL2 associated X, apoptosis regulator)
- ZNF749 (zinc finger protein 749)
- LRRC37A3 (leucine rich repeat containing 37 member A3)
- CRK (CRK proto-oncogene, adaptor protein)
- AP1S1 (adaptor related protein complex 1 subunit sigma 1)
- GLTP (glycolipid transfer protein)
- ZNF652 (zinc finger protein 652)
- TTLL5 (tubulin tyrosine ligase like 5)
- PVT1 (Pvt1 oncogene)
- ACVR1B (activin A receptor type 1B)
- CST4 (cystatin S)
- NPPA (natriuretic peptide A)
- MYL4 (myosin light chain 4)
- CEACAM6 (CEA cell adhesion molecule 6)
- TNFSF15 (TNF superfamily member 15)
- ENTPD4 (ectonucleoside triphosphate diphosphohydrolase 4)
- MYL10 (myosin light chain 10)
- TRIO (trio Rho guanine nucleotide exchange factor)
- FGF4 (fibroblast growth factor 4)
- TGOLN2 (trans-golgi network protein 2)
- TUBD1 (tubulin delta 1)
- RAB2A (RAB2A, member RAS oncogene family)
- ATP6V1A (ATPase H+ transporting V1 subunit A)
- DBT (dihydrolipoamide branched chain transacylase E2)
- GINS4 (GINS complex subunit 4)
- EYA4 (EYA transcriptional coactivator and phosphatase 4)
- CNN2 (calponin 2)
- GNL3L (G protein nucleolar 3 like)
- RNF19A (ring finger protein 19A, RBR E3 ubiquitin protein ligase)
- CFLAR (CASP8 and FADD like apoptosis regulator)
- PCNX1 (pecanex 1)
- PIP5K1A (phosphatidylinositol-4-phosphate 5-kinase type 1 alpha)
- AK2 (adenylate kinase 2)
- PLEKHG3 (pleckstrin homology and RhoGEF domain containing G3)
- IFT22 (intraflagellar transport 22)
- JUN (Jun proto-oncogene, AP-1 transcription factor subunit)
- ATM (ATM serine/threonine kinase)
- DDN (dendrin)
- GTPBP4 (GTP binding protein 4)
- LOC647070
- HMOX1 (heme oxygenase 1)
- GTF2H3 (general transcription factor IIH subunit 3)
- SS18 (SS18 subunit of BAF chromatin remodeling complex)
- MED6 (mediator complex subunit 6)
- OASL (2'-5'-oligoadenylate synthetase like)
- RAB3IL1 (RAB3A interacting protein like 1)
- SRRT (serrate, RNA effector molecule)
- KCNMA1 (potassium calcium-activated channel subfamily M alpha 1)
- MLH3 (mutL homolog 3)
- FAAP24 (FA core complex associated protein 24)
- ZNF430 (zinc finger protein 430)
- GRTP1 (growth hormone regulated TBC protein 1)
- MFN2 (mitofusin 2)
- ZNF91 (zinc finger protein 91)
- ELP6 (elongator acetyltransferase complex subunit 6)
- ITGA8 (integrin subunit alpha 8)
- NME6 (NME/NM23 nucleoside diphosphate kinase 6)
- RETN (resistin)
- CCDC198 (coiled-coil domain containing 198)
- CDV3 (CDV3 homolog)
- GOSR2 (golgi SNAP receptor complex member 2)
- MC1R (melanocortin 1 receptor)
- NFKB2 (nuclear factor kappa B subunit 2)
- SPATS2L (spermatogenesis associated serine rich 2 like)
- TIMM50 (translocase of inner mitochondrial membrane 50)
- DTX2P1-UPK3BP1-PMS2P11 (DTX2P1-UPK3BP1-PMS2P11 readthrough, transcribed pseudogene)
- DENND4C (DENN domain containing 4C)
- RECK (reversion inducing cysteine rich protein with kazal motifs)
- IDH3G (isocitrate dehydrogenase (NAD(+)) 3 non-catalytic subunit gamma)
- AP3B1 (adaptor related protein complex 3 subunit beta 1)
- RABGAP1 (RAB GTPase activating protein 1)
- GON4L (gon-4 like)
- RBPMS (RNA binding protein, mRNA processing factor)
- ABHD18 (abhydrolase domain containing 18)
- PICK1 (protein interacting with PRKCA 1)
- RAB3B (RAB3B, member RAS oncogene family)
- ZNF205 (zinc finger protein 205)
- POLH (DNA polymerase eta)
- RNF126P1 (ring finger protein 126 pseudogene 1)
- ALDH7A1 (aldehyde dehydrogenase 7 family member A1)
- GUSBP3 (GUSB pseudogene 3)
- ALPK1 (alpha kinase 1)
- APPBP2 (amyloid beta precursor protein binding protein 2)
- WSB1 (WD repeat and SOCS box containing 1)
- YIPF5 (Yip1 domain family member 5)
- AURKA (aurora kinase A)
- CPT2 (carnitine palmitoyltransferase 2)
- CASP2 (caspase 2)
- LRRC40 (leucine rich repeat containing 40)
- ALDH3B1 (aldehyde dehydrogenase 3 family member B1)

Decreased expression (100):
- ACKR3 (atypical chemokine receptor 3)
- ADAMTS1 (ADAM metallopeptidase with thrombospondin type 1 motif 1)
- ALS2CL (ALS2 C-terminal like)
- ANGPT4 (angiopoietin 4)
- ANOS1 (anosmin 1)
- APOL6 (apolipoprotein L6)
- ARHGAP5 (Rho GTPase activating protein 5)
- ASPSCR1 (ASPSCR1 tether for SLC2A4, UBX domain containing)
- ATP11B (ATPase phospholipid transporting 11B (putative))
- ATP6V1G2 (ATPase H+ transporting V1 subunit G2)
- ATP7B (ATPase copper transporting beta)
- BAG4 (BAG cochaperone 4)
- BRME1 (break repair meiotic recombinase recruitment factor 1)
- CALCOCO1 (calcium binding and coiled-coil domain 1)
- CCDC85C (coiled-coil domain containing 85C)
- CCDC88C (coiled-coil and HOOK domain protein 88C)
- CCNO (cyclin O)
- CEMIP (cell migration inducing hyaluronidase 1)
- CENPQ (centromere protein Q)
- CHAC1 (ChaC glutathione specific gamma-glutamylcyclotransferase 1)
- CIRSR (corepressor of RBPJ and splicing regulator)
- COL21A1 (collagen type XXI alpha 1 chain)
- CPOX (coproporphyrinogen oxidase)
- CUL9 (cullin 9)
- CXCL2 (C-X-C motif chemokine ligand 2)
- DCAF17 (DDB1 and CUL4 associated factor 17)
- EFNA3 (ephrin A3)
- EGR2 (early growth response 2)
- ETAA1 (ETAA1 activator of ATR kinase)
- FAM86C1P (family with sequence similarity 86 member C1, pseudogene)
- FBXL4 (F-box and leucine rich repeat protein 4)
- FCGRT (Fc gamma receptor and transporter)
- FHIP2B (FHF complex subunit HOOK interacting protein 2B)
- FLJ22184
- FNDC4 (fibronectin type III domain containing 4)
- FOXD1 (forkhead box D1)
- GDAP2 (ganglioside induced differentiation associated protein 2)
- GHR (growth hormone receptor)
- GPC3 (glypican 3)
- IKZF5 (IKAROS family zinc finger 5)
- IL6 (interleukin 6)
- INTS14 (integrator complex subunit 14)
- ITGA10 (integrin subunit alpha 10)
- KBTBD11 (kelch repeat and BTB domain containing 11)
- KCNMB3 (potassium calcium-activated channel subfamily M regulatory beta subunit 3)
- KDM4D (lysine demethylase 4D)
- KIF13A (kinesin family member 13A)
- KLF13 (KLF transcription factor 13)
- KLHL28 (kelch like family member 28)
- LOC730101 (uncharacterized LOC730101)
- LRP5L (LDL receptor related protein 5 like (pseudogene))
- MAP3K2 (mitogen-activated protein kinase kinase kinase 2)
- MAP3K7CL (MAP3K7 C-terminal like)
- MOXD1 (monooxygenase DBH like 1)
- MST1R (macrophage stimulating 1 receptor)
- MUL1 (mitochondrial E3 ubiquitin protein ligase 1)
- MYL5 (myosin light chain 5)
- MYO1E (myosin IE)
- NID2 (nidogen 2)
- NME5 (NME/NM23 family member 5)
- NPM3 (nucleophosmin/nucleoplasmin 3)
- OBI1 (ORC ubiquitin ligase 1)
- PAX9 (paired box 9)
- PGPEP1 (pyroglutamyl-peptidase I)
- PITPNM1 (phosphatidylinositol transfer protein membrane associated 1)
- PMCH (pro-melanin concentrating hormone)
- POLL (DNA polymerase lambda)
- QSER1 (glutamine and serine rich 1)
- RAC3 (Rac family small GTPase 3)
- RARS1 (arginyl-tRNA synthetase 1)
- RESF1 (retroelement silencing factor 1)
- RGL2 (ral guanine nucleotide dissociation stimulator like 2)
- RGS17 (regulator of G protein signaling 17)
- RHOBTB2 (Rho related BTB domain containing 2)
- RINT1 (RAD50 interactor 1)
- RNF43 (ring finger protein 43)
- SEC61A2 (SEC61 translocon subunit alpha 2)
- SERPINI1 (serpin family I member 1)
- SLC16A7 (solute carrier family 16 member 7)
- SLC30A4 (solute carrier family 30 member 4)
- SPIDR (scaffold protein involved in DNA repair)
- STIM1 (stromal interaction molecule 1)
- SUGCT (succinyl-CoA:glutarate-CoA transferase)
- TAF15 (TATA-box binding protein associated factor 15)
- TINF2 (TERF1 interacting nuclear factor 2)
- TNFRSF17 (TNF receptor superfamily member 17)
- TPK1 (thiamin pyrophosphokinase 1)
- TPRA1 (transmembrane protein adipocyte associated 1)
- TRAPPC14 (trafficking protein particle complex subunit 14)
- UPF2 (UPF2 regulator of nonsense mediated mRNA decay)
- USP6 (ubiquitin specific peptidase 6)
- ZBTB25 (zinc finger and BTB domain containing 25)
- ZHX2 (zinc fingers and homeoboxes 2)
- ZNF189 (zinc finger protein 189)
- ZNF280D (zinc finger protein 280D)
- ZNF350 (zinc finger protein 350)
- ZNF571 (zinc finger protein 571)
- ZNF668 (zinc finger protein 668)
- ZNF671 (zinc finger protein 671)
- ZNF816 (zinc finger protein 816)
